Niclosamide (olamine)_C32
Homo sapiens, Harmonizome dataset Tahoe Therapeutics Tahoe 100M Perturbation Atlas

Niclosamide (olamine) perturbation in C32 cell line (Tahoe Therapeutics)

Set type: drug perturbation
Association: gene-drug perturbation associations by differential expression of gene following drug perturbation
Measurement: gene expression by RNA-seq

Increased expression (100):
VGF NDRG1 TIMP3 GDF15 FTH1 AKAP12 HILPDA BHLHE40 HSPA5 CD109 HLA-B ESYT2 DDIT4 PTTG1IP EGR1 ADM RNF145 IGFBP3 ERO1A REV3L KMT2E PTMA FYN CABIN1 RPLP1
TAC4 GOLGA4 RPL37A RPS19 RPLP2 RPL35A KMT2C RPS6 TAF15 MARK3 ANKRD11 NEDD4L IGFBP5 RPS12 TPT1 RPL12 PLIN2 NT5C3A S100A9 INSIG1 RPS8 RPS2 S100A6 KDM5B IFITM3
RNF24 PHF21A RAB6A PRKRIP1 YBX1 RBPJ TPI1 RAB7A PAFAH1B1 RPLP0 PDK3 FTL HSPB1 RLF CDC73 CD74 SFTPA2 CTTNBP2 PTK2 WSB1 RPL11 CSNK1E HELZ NUCKS1 TPD52
MDM2 RPL21 HSP90B1 USP37 SEC24A HLA-E PFKFB4 CALD1 RPL36 PTCHD4 VEGFA MTDH GNAS PABPC1 RPL19 TANC2 HSPG2 RPS20 ARF1 SLC2A3 HLA-C RPL8 CALR BAIAP2L1 GNPDA1

Decreased expression (100):
- IMMP2L (inner mitochondrial membrane peptidase subunit 2)
- UBC (ubiquitin C)
- MAGI2 (membrane associated guanylate kinase, WW and PDZ domain containing 2)
- FN1 (fibronectin 1)
- SERPINE2 (serpin family E member 2)
- VIM (vimentin)
- ASPH (aspartate beta-hydroxylase)
- FMN1 (formin 1)
- HIVEP3 (HIVEP zinc finger 3)
- IFI16 (interferon gamma inducible protein 16)
- HSP90AB1 (heat shock protein 90 alpha family class B member 1)
- MDGA2 (MAM domain containing glycosylphosphatidylinositol anchor 2)
- PPFIBP1 (PPFIB scaffold protein 1)
- GPC6 (glypican 6)
- AHNAK (AHNAK nucleoprotein)
- ZYX (zyxin)
- ITPR2 (inositol 1,4,5-trisphosphate receptor type 2)
- LRMDA (leucine rich melanocyte differentiation associated)
- ENO1 (enolase 1)
- PCDH7 (protocadherin 7)
- WWTR1 (WW domain containing transcription regulator 1)
- TMEM178B (transmembrane protein 178B)
- PCBP2 (poly(rC) binding protein 2)
- VMP1 (vacuole membrane protein 1)
- CPEB2 (cytoplasmic polyadenylation element binding protein 2)
- DCBLD2 (discoidin, CUB and LCCL domain containing 2)
- LDHA (lactate dehydrogenase A)
- COL19A1 (collagen type XIX alpha 1 chain)
- TSC22D1 (TSC22 domain family member 1)
- FRMD4A (FERM domain containing 4A)
- CTNNA1 (catenin alpha 1)
- IL6ST (interleukin 6 cytokine family signal transducer)
- SRPK2 (SRSF protein kinase 2)
- ANKRD28 (ankyrin repeat domain 28)
- APP (amyloid beta precursor protein)
- PHLDA1 (pleckstrin homology like domain family A member 1)
- YWHAG (tyrosine 3-monooxygenase/tryptophan 5-monooxygenase activation protein gamma)
- SMYD3 (SET and MYND domain containing 3)
- ZMYND8 (zinc finger MYND-type containing 8)
- GSK3B (glycogen synthase kinase 3 beta)
- NHSL1 (NHS like 1)
- GAS7 (growth arrest specific 7)
- NAMPT (nicotinamide phosphoribosyltransferase)
- PITPNC1 (phosphatidylinositol transfer protein cytoplasmic 1)
- LEF1 (lymphoid enhancer binding factor 1)
- ACTN1 (actinin alpha 1)
- ACTN4 (actinin alpha 4)
- SETBP1 (SET binding protein 1)
- LAMB1 (laminin subunit beta 1)
- SERPINA3 (serpin family A member 3)
- MACROD2 (mono-ADP ribosylhydrolase 2)
- ACSL3 (acyl-CoA synthetase long chain family member 3)
- GBE1 (1,4-alpha-glucan branching enzyme 1)
- RO60 (Ro60, Y RNA binding protein)
- ITGB3 (integrin subunit beta 3)
- RERE (arginine-glutamic acid dipeptide repeats)
- ITPR1 (inositol 1,4,5-trisphosphate receptor type 1)
- PI15 (peptidase inhibitor 15)
- APLP2 (amyloid beta precursor like protein 2)
- PHC2 (polyhomeotic homolog 2)
- AHR (aryl hydrocarbon receptor)
- SPRED1 (sprouty related EVH1 domain containing 1)
- HMCN1 (hemicentin 1)
- DPYD (dihydropyrimidine dehydrogenase)
- PKM (pyruvate kinase M1/2)
- DUSP6 (dual specificity phosphatase 6)
- CLIC4 (CLIC family member 4)
- SDC2 (syndecan 2)
- PRELID2 (PRELI domain containing 2)
- SFPQ (splicing factor proline and glutamine rich)
- EXOC4 (exocyst complex component 4)
- ZBTB20 (zinc finger and BTB domain containing 20)
- SPTBN1 (spectrin beta, non-erythrocytic 1)
- FAF1 (Fas associated factor 1)
- TAGLN2 (transgelin 2)
- FBXO32 (F-box protein 32)
- LPP (LIM domain containing preferred translocation partner in lipoma)
- HS2ST1 (heparan sulfate 2-O-sulfotransferase 1)
- EXOC6B (exocyst complex component 6B)
- RCAN1 (regulator of calcineurin 1)
- TNNC1 (troponin C1, slow skeletal and cardiac type)
- UHMK1 (U2AF homology motif kinase 1)
- EGLN3 (egl-9 family hypoxia inducible factor 3)
- DOCK4 (dedicator of cytokinesis 4)
- SOX13 (SRY-box transcription factor 13)
- RTN4 (reticulon 4)
- ARL6IP1 (ARL6 interacting reticulophagy regulator 1)
- SAMD4A (sterile alpha motif domain containing 4A)
- TRIM9 (tripartite motif containing 9)
- TBL1XR1 (TBL1X/Y related 1)
- PARD3B (par-3 family cell polarity regulator beta)
- LRBA (LPS responsive beige-like anchor protein)
- AKAP13 (A-kinase anchoring protein 13)
- ENAH (ENAH actin regulator)
- ETV1 (ETS variant transcription factor 1)
- SPARC (secreted protein acidic and cysteine rich)
- FBXL17 (F-box and leucine rich repeat protein 17)
- INPP5F (inositol polyphosphate-5-phosphatase F)
- BICD1 (BICD cargo adaptor 1)
- TM4SF1 (transmembrane 4 L six family member 1)
